Trimetrexate_NCI-H2122
Homo sapiens, Harmonizome dataset Tahoe Therapeutics Tahoe 100M Perturbation Atlas

Trimetrexate perturbation in NCI-H2122 cell line (Tahoe Therapeutics)

Set type: drug perturbation
Association: gene-drug perturbation associations by differential expression of gene following drug perturbation
Measurement: gene expression by RNA-seq

Increased expression (100):
AKAP12, HSP90AA1, DCBLD2, INHBA, GPC6, MT2A, FRMD4A, VIM, SERPINE1, VMP1, NALF1, LPP, PLOD2, NAV1, FN1, MMAB, NHSL1, AGAP1, YWHAZ, TTC3, HIVEP3, COL6A3, HMGA2, SMURF2, SMAD3,
HNRNPA2B1, LHFPL2, AKT3, FRMD5, CALD1, DIP2C, BABAM2, TANC2, HS6ST3, MYO10, AKAP9, MAGI2, SDK1, EGFR, OXR1, PDLIM5, SERPINE2, MYOF, GLIS3, PRPF40A, ATM, PRRC2C, RABGAP1L, HERC4, SIPA1L1,
NKTR, GPHN, SPARC, SLC2A3, ADAMTS6, TRAPPC9, MAP1B, SYNGAP1, FBN1, DLG1, DST, PAN3, INTS6, CRIM1, PDE10A, SLC38A2, PARP14, PRKDC, CNKSR3, NRP1, B4GALT5, FER, ZBTB20, ARID1B, NAV2,
COL6A2, SGIP1, EXOC4, TRIO, LAMC1, ANKRD28, RNF103-CHMP3, DDX46, PRKCA, NRG1, NFKB1, ACER3, THSD4, NPAS2, MAP4K3, SEMA3A, SMYD3, VPS13C, HIVEP2, ACAP2, ATP2C1, PSME4, MMP1, RASSF8, IFI44

Decreased expression (100):
GRB10 HSP90B1 ATP2C2 NDRG1 KRT17 LAMB3 SEMA3C ERO1A ANXA2 PDE4D MAST4 GAPDH ATOSA IFIT2 PABPC1 MYO1E IGF2 FTH1 SAMD4A IFIT3 CEMIP KYNU PARD3 BACE2 BTG1
MXD1 MGAT5 NUFIP2 WSB1 ERRFI1 EGR1 ZC3HAV1 P4HA1 DDX60 FTL PTPN12 RND3 ZMYND8 SMURF1 NPTN PGK1 KDM3A CSNK1A1 TMEM165 SLC7A2 LSAMP BAIAP2L1 RAB1A SDC4 CD55
F3 TCF7L2 PKM PTMA WAC FNDC3B TNFAIP8 PICALM NAP1L1 DTNA EGLN3 GCC2 SVIL KLF5 RNF149 HOOK2 SPAG9 PPP1R15A ITGA5 ABHD17C GPCPD1 UBAP1 ETS2 RIGI CPEB4
TMOD3 PPP2R2A AFF4 DOCK4 AKAP13 TRA2A PARD6B NAMPT SLMAP ELL2 TLK1 RB1CC1 MBD5 TSC22D2 ZNF207 MAP3K2 ITGB1 GLCCI1 ZNF638 CYP1B1 SOD2 SACK1A MUC16 ESYT2 CTDSPL2
